Set: CRCGN010_HEPG2_24H:G01
Species: Homo sapiens
Database: Harmonizome dataset Carcinogenome Chemical Perturbation Carcinogenicity Signatures
Description: 4,4'-ddt 40.2 um perturbation at 24 h in HEPG2 (Carcinogenome)
Set type: small molecule perturbation
Association: gene-small molecule perturbation associations by differential expression of gene following small molecule perturbation
Measurement: gene expression by L1000 assay

Increased expression (71):
CIAO3, NUDT9, UBQLN2, GAA, CLPX, C2CD2, PPARG, MVP, DNMT3A, STIMATE, CXCL2, INPP1, DYNLT3, ADRB2, NPDC1, EPN2, GSTZ1, EVL, SQSTM1, MYLK, STK10, PLS1, E2F2, SFTPB, VGLL4,
SRC, HLA-DMA, UGDH, SLC9A3, GPER1, PTGIR, MAST2, LPAR2, NFATC4, HOXC5, CRYGB, CHAC1, RAP1GAP, KCNA1, ANTKMT, RAB21, AMH, NOL3, GNAI1, TIMP2, CEMIP2, NPY4R2, IRF2BP1, EXTL1, POU4F1,
HTR1B, LSAMP, GSTT4, PEX5L, TRPC4AP, NALF1, NMU, HIGD1B, TBXA2R, CRYGA, RBM15B, CDON, CCDC87, EPHA3, MAP7, OR3A3, PLXNB3, OR7A5, TIAM1, TNFRSF21, COL9A1

Decreased expression (46):
- ST6GALNAC2 (ST6 N-acetylgalactosaminide alpha-2,6-sialyltransferase 2)
- CNDP2 (carnosine dipeptidase 2)
- HAT1 (histone acetyltransferase 1)
- ADI1 (acireductone dioxygenase 1)
- PSRC1 (proline and serine rich coiled-coil 1)
- CDC20 (cell division cycle 20)
- TLR4 (toll like receptor 4)
- CDC25B (cell division cycle 25B)
- CCNB2 (cyclin B2)
- HACD3 (3-hydroxyacyl-CoA dehydratase 3)
- FIS1 (fission, mitochondrial 1)
- TARBP1 (tRNA guanosine 2 -O-methyltransferase TARBP1)
- TCTN1 (tectonic family member 1)
- LDHD (lactate dehydrogenase D)
- PCCB (propionyl-CoA carboxylase subunit beta)
- IARS2 (isoleucyl-tRNA synthetase 2, mitochondrial)
- HERPUD1 (homocysteine inducible ER protein with ubiquitin like domain 1)
- LAP3 (leucine aminopeptidase 3)
- DNAJA3 (DnaJ heat shock protein family (Hsp40) member A3)
- NCK1 (NCK adaptor protein 1)
- DNM1L (dynamin 1L)
- NGRN (neugrin, neurite outgrowth associated)
- PPP2R5E (protein phosphatase 2 regulatory subunit B'epsilon)
- TM9SF3 (transmembrane 9 superfamily member 3)
- MRPS2 (mitochondrial ribosomal protein S2)
- ZNF586 (zinc finger protein 586)
- LBR (lamin B receptor)
- ITGB1BP1 (integrin subunit beta 1 binding protein 1)
- MAP4K4 (mitogen-activated protein kinase kinase kinase kinase 4)
- RNF167 (ring finger protein 167)
- PLEKHJ1 (pleckstrin homology domain containing J1)
- RFC2 (replication factor C subunit 2)
- MELK (maternal embryonic leucine zipper kinase)
- PECR (peroxisomal trans-2-enoyl-CoA reductase)
- NFKBIA (NFKB inhibitor alpha)
- PLK1 (polo like kinase 1)
- CD58 (CD58 molecule)
- PPP2R2A (protein phosphatase 2 regulatory subunit Balpha)
- MYCBP (MYC binding protein)
- ICAM3 (intercellular adhesion molecule 3)
- IDH1 (isocitrate dehydrogenase (NADP(+)) 1)
- POLE2 (DNA polymerase epsilon 2, accessory subunit)
- CHIC2 (cysteine rich hydrophobic domain 2)
- PKIG (cAMP-dependent protein kinase inhibitor gamma)
- CDK1 (cyclin dependent kinase 1)
- CAPRIN2 (caprin family member 2)
